Set: H2AB2
Species: Homo sapiens
Database: Harmonizome dataset CM4AI KOLF21J CRISPRi Gene Perturbation Atlas
Description: H2A.B variant histone 2 (NCBI Entrez Gene Database, 474381)
Set type: gene perturbation
Association: gene-gene perturbation associations by differential expression of gene A following perturbation of gene B
Measurement: gene expression by RNA-seq

Increased expression (230):
NTRK1 OSGIN1 RASA4B AADACL3 OR2J3 KCNJ1 LRG1 ZNF716 NEU4 GPR26 ALPK2 PRODH2 TXNDC8 SRL NDRG1 TMPRSS11F EGFLAM ARID3C SLC6A7 CARD18 SDR9C7 CD19 TMEM176A TNIP3 BIRC7
CPLX3 SP6 SP5 TPPP SLC22A9 DZIP3 SMCO1 FAM81B DHRS9 OR5A1 PTGS2 PRDM12 SFTPC GSG1 NOTUM LCN15 ARRDC2 KCNE4 CD68 SOWAHB OR5V1 TAS2R19 RBP4 ZNF98 TEX53
APOBEC3A SAG FCMR MYL10 GCSAM SELL C15orf62 RNF183 HNF1B IL16 ACER1 MYH8 SPEGNB CPNE8-AS1 ANKRD42-DT C8orf90 LOC124903372 SMIM43 H3C3 SEPTIN12 PTH1R ROPN1B ARMC12 TACR2 CKM
OR8D4 MAG IRF7 CLDN5 CLDN9 VIT IFIT2 RHOXF2 PCDHA7 SLC22A25 MSX1 CCR8 GJD2 CREB3L3 C1QTNF9 CFAP45 SLC9A2 SLC9A4 SLAMF1 MIA PGC ELAVL4 POTEF KCNK7 MRLN
RBMXL3 OR56A3 CXCR6 PTGIR GLOD5 FAM163A IGFALS CALHM1 ITGBL1 NPPA SLC7A4 DFFB MAEL ACKR2 ALOX5AP PDCD1 ZP2 OPTC TIGIT APOF C16orf78 PCDHGA3 C1orf105 RIPK3 KLHDC1
CCNA1 CXorf49C DKK1 SFTA2 FBXO15 TEX26 PDK4 ALDH3A1 F13B EVPLL CCL15 CATIP EGR2 C20orf144 HS3ST6 CHRNA1 SAMD7 AGAP2 ITGAM CFH CYP3A43 GLT6D1 SLC34A1 CLCA1 IL37
OLIG3 ANGPTL5 GRAPL PTPN7 NNMT HEPACAM ST18 ADAM20 NPAS4 VTCN1 MNX1 IRX4 GH2 ZC3H11B NEUROD1 CDCP2 OVOL1 ADAP1 USP31 BTK SAP30L CENPU CTSH MTERF3 ODF2L
KCNB2 PSMC1 TIMM10B SEMA3B MRPS33 PXT1 SREBF2 ZNF177 SCEL PLEK2 PYY C8orf58 NOC2L PAAF1 POU5F1 RBP7 ZNF883 GPR75 TMEM213 TAP1 DNAJB4 EIF4EBP3 ZNF165 SUV39H2 ZNF768
SMC1A VEGFB PPP1R7 TSLIG2 CNOT9 PCDHB9 SLC17A7 KLHL10 UBE2F RABIF PRDM6 HTR2B SH2B3 TACR3 MMP11 FOXL2NB CLCN4 WNT3 DCAF17 RSPH9 PCDHA12 KCNH4 GSTM4 CENPN MPC2
TUBB3 VAMP4 IRS4 TOMM7 DVL3

Decreased expression (124):
- PRRT1B (proline rich transmembrane protein 1B)
- ADAM21 (ADAM metallopeptidase domain 21)
- LCP2 (lymphocyte cytosolic protein 2)
- ROM1 (retinal outer segment membrane protein 1)
- PRKG1 (protein kinase cGMP-dependent 1)
- IL12A (interleukin 12A)
- SPTBN5 (spectrin beta, non-erythrocytic 5)
- CCDC159 (coiled-coil domain containing 159)
- EDN1 (endothelin 1)
- DNAH12 (dynein axonemal heavy chain 12)
- NXNL2 (nucleoredoxin like 2)
- CEP350 (centrosomal protein 350)
- KIF19 (kinesin family member 19)
- DNAH2 (dynein axonemal heavy chain 2)
- ACP4 (acid phosphatase 4)
- DEPP1 (DEPP autophagy regulator 1)
- HEY1 (hes related family bHLH transcription factor with YRPW motif 1)
- C7 (complement C7)
- SPOCK2 (SPARC (osteonectin), cwcv and kazal like domains proteoglycan 2)
- SPAM1 (sperm adhesion molecule 1)
- BTC (betacellulin)
- MEI1 (meiotic double-stranded break formation protein 1)
- DPPA3 (developmental pluripotency associated 3)
- CAPS (calcyphosine)
- FAM110D (family with sequence similarity 110 member D)
- KLF1 (KLF transcription factor 1)
- UTS2R (urotensin 2 receptor)
- SCNN1D (sodium channel epithelial 1 subunit delta)
- ESPNL (espin like)
- GDPD2 (glycerophosphodiester phosphodiesterase domain containing 2)
- ABCB4 (ATP binding cassette subfamily B member 4)
- PDZRN4 (PDZ domain containing ring finger 4)
- VWF (von Willebrand factor)
- PLA2G2A (phospholipase A2 group IIA)
- SLC36A2 (solute carrier family 36 member 2)
- TRHR (thyrotropin releasing hormone receptor)
- PTPN22 (protein tyrosine phosphatase non-receptor type 22)
- CCDC177 (coiled-coil domain containing 177)
- MALSU1 (mitochondrial assembly of ribosomal large subunit 1)
- SVEP1 (sushi, von Willebrand factor type A, EGF and pentraxin domain containing 1)
- RGPD6 (RANBP2 like and GRIP domain containing 6)
- SMCO2 (single-pass membrane protein with coiled-coil domains 2)
- L3MBTL1 (L3MBTL histone methyl-lysine binding protein 1)
- ZNF695 (zinc finger protein 695)
- PLEKHH1 (pleckstrin homology, MyTH4 and FERM domain containing H1)
- TBCB (tubulin folding cofactor B)
- SMAP1 (small ArfGAP 1)
- VAMP5 (vesicle associated membrane protein 5)
- DEGS2 (delta 4-desaturase, sphingolipid 2)
- LRATD1 (LRAT domain containing 1)
- MYRIP (myosin VIIA and Rab interacting protein)
- CCDC172 (coiled-coil domain containing 172)
- CMIP (c-Maf inducing protein)
- PHLPP1 (PH domain and leucine rich repeat protein phosphatase 1)
- TMEM70 (transmembrane protein 70)
- SLC60A1 (solute carrier family 60 member 1)
- SLC44A3 (solute carrier family 44 member 3)
- SLC9A7 (solute carrier family 9 member A7)
- TMEM255B (transmembrane protein 255B)
- PWWP2A (PWWP domain containing 2A)
- TYRO3 (TYRO3 protein tyrosine kinase)
- GALNT7 (polypeptide N-acetylgalactosaminyltransferase 7)
- SNAPC1 (small nuclear RNA activating complex polypeptide 1)
- GPR3 (G protein-coupled receptor 3)
- CEP68 (centrosomal protein 68)
- CHD5 (chromodomain helicase DNA binding protein 5)
- P2RX7 (purinergic receptor P2X 7)
- ZNF311 (zinc finger protein 311)
- CTDSP2 (CTD small phosphatase 2)
- VPS13B (vacuolar protein sorting 13 homolog B)
- GRHPR (glyoxylate and hydroxypyruvate reductase)
- MAGEE1 (MAGE family member E1)
- CNTNAP2 (contactin associated protein 2)
- PRICKLE2 (prickle planar cell polarity protein 2)
- ALOX5 (arachidonate 5-lipoxygenase)
- AOPEP (aminopeptidase O (putative))
- NES (nestin)
- HEYL (hes related family bHLH transcription factor with YRPW motif like)
- LIFR (LIF receptor subunit alpha)
- GCKR (glucokinase regulator)
- NTMT2 (N-terminal Xaa-Pro-Lys N-methyltransferase 2)
- MTCL2 (microtubule crosslinking factor 2)
- RASGRP2 (RAS guanyl releasing protein 2)
- FBXL3 (F-box and leucine rich repeat protein 3)
- CLPP (caseinolytic mitochondrial matrix peptidase proteolytic subunit)
- INPP1 (inositol polyphosphate-1-phosphatase)
- VMAC (vimentin type intermediate filament associated coiled-coil protein)
- NALF1 (NALCN channel auxiliary factor 1)
- RBM3 (RNA binding motif protein 3)
- PMM2 (phosphomannomutase 2)
- COQ8A (coenzyme Q8A)
- ACP5 (acid phosphatase 5, tartrate resistant)
- ESYT2 (extended synaptotagmin 2)
- IDH1 (isocitrate dehydrogenase (NADP(+)) 1)
- STAU2 (staufen double-stranded RNA binding protein 2)
- SLC4A9 (solute carrier family 4 member 9)
- INHA (inhibin subunit alpha)
- TGFB2 (transforming growth factor beta 2)
- SMOC2 (SPARC related modular calcium binding 2)
- TAF4 (TATA-box binding protein associated factor 4)
- GLI1 (GLI family zinc finger 1)
- GGH (gamma-glutamyl hydrolase)
- TSFM (Ts translation elongation factor, mitochondrial)
- WDR18 (WD repeat domain 18)
- TBC1D1 (TBC1 domain family member 1)
- MN1 (MN1 proto-oncogene, transcriptional regulator)
- S100A6 (S100 calcium binding protein A6)
- INO80D (INO80 complex subunit D)
- HIC2 (HIC ZBTB transcriptional repressor 2)
- PTK7 (protein tyrosine kinase 7 (inactive))
- THEM6 (thioesterase superfamily member 6)
- BNIPL (BCL2 interacting protein like)
- CALB1 (calbindin 1)
- ZDHHC20 (zDHHC palmitoyltransferase 20)
- SVOPL (SVOP like)
- KREMEN2 (kringle containing transmembrane protein 2)
- AHCTF1 (AT-hook containing transcription factor 1)
- TOMM22 (translocase of outer mitochondrial membrane 22)
- ACD (ACD shelterin complex subunit and telomerase recruitment factor)
- SART3 (spliceosome associated factor 3, U4/U6 recycling protein)
- FBXL17 (F-box and leucine rich repeat protein 17)
- AKAP12 (A-kinase anchoring protein 12)
- CASP8 (caspase 8)
- MAL2 (mal, T cell differentiation protein 2)
